Esmolol (hydrochloride)_A549
Homo sapiens, Harmonizome dataset Tahoe Therapeutics Tahoe 100M Perturbation Atlas

Esmolol (hydrochloride) perturbation in A549 cell line (Tahoe Therapeutics)

Set type: drug perturbation
Association: gene-drug perturbation associations by differential expression of gene following drug perturbation
Measurement: gene expression by RNA-seq

Increased expression (100):
- AKAP12 (A-kinase anchoring protein 12)
- PDE4D (phosphodiesterase 4D)
- ARHGAP26 (Rho GTPase activating protein 26)
- SMAD3 (SMAD family member 3)
- ITGA2 (integrin subunit alpha 2)
- PDE10A (phosphodiesterase 10A)
- MT2A (metallothionein 2A)
- OSMR (oncostatin M receptor)
- CYP24A1 (cytochrome P450 family 24 subfamily A member 1)
- PHLDB2 (pleckstrin homology like domain family B member 2)
- FNDC3B (fibronectin type III domain containing 3B)
- CMIP (c-Maf inducing protein)
- KYNU (kynureninase)
- KLF7 (KLF transcription factor 7)
- PALM2AKAP2 (PALM2 and AKAP2 fusion)
- SPTBN1 (spectrin beta, non-erythrocytic 1)
- TM4SF1 (transmembrane 4 L six family member 1)
- TFPI (tissue factor pathway inhibitor)
- MT1X (metallothionein 1X)
- UACA (uveal autoantigen with coiled-coil domains and ankyrin repeats)
- TGM2 (transglutaminase 2)
- NRIP1 (nuclear receptor interacting protein 1)
- EFNA5 (ephrin A5)
- BMAL2 (basic helix-loop-helix ARNT like 2)
- GRB10 (growth factor receptor bound protein 10)
- NPC1 (NPC intracellular cholesterol transporter 1)
- MCL1 (MCL1 apoptosis regulator, BCL2 family member)
- CEMIP (cell migration inducing hyaluronidase 1)
- RNF213 (ring finger protein 213)
- DCBLD2 (discoidin, CUB and LCCL domain containing 2)
- TBC1D8 (TBC1 domain family member 8)
- THSD4 (thrombospondin type 1 domain containing 4)
- BCL2L1 (BCL2 like 1)
- STAT1 (signal transducer and activator of transcription 1)
- EPAS1 (endothelial PAS domain protein 1)
- CRIM1 (cysteine rich transmembrane BMP regulator 1)
- PTPN12 (protein tyrosine phosphatase non-receptor type 12)
- DGKD (diacylglycerol kinase delta)
- ANGPTL4 (angiopoietin like 4)
- SMYD3 (SET and MYND domain containing 3)
- HIF1A (hypoxia inducible factor 1 subunit alpha)
- PITPNC1 (phosphatidylinositol transfer protein cytoplasmic 1)
- BASP1 (brain abundant membrane attached signal protein 1)
- SMURF2 (SMAD specific E3 ubiquitin protein ligase 2)
- WWC1 (WW and C2 domain containing 1)
- EXOC6B (exocyst complex component 6B)
- FGD6 (FYVE, RhoGEF and PH domain containing 6)
- AXL (AXL receptor tyrosine kinase)
- ACTN4 (actinin alpha 4)
- DDX60L (DExD/H-box 60 like)
- IMMP2L (inner mitochondrial membrane peptidase subunit 2)
- ITGB5 (integrin subunit beta 5)
- ITGB1 (integrin subunit beta 1)
- SH3KBP1 (SH3 domain containing kinase binding protein 1)
- KDM7A (lysine demethylase 7A)
- LRRFIP1 (LRR binding FLII interacting protein 1)
- MYH9 (myosin heavy chain 9)
- VMP1 (vacuole membrane protein 1)
- MYO9A (myosin IXA)
- SLC6A6 (solute carrier family 6 member 6)
- DOCK5 (dedicator of cytokinesis 5)
- SIPA1L3 (signal induced proliferation associated 1 like 3)
- ELL2 (elongation factor for RNA polymerase II 2)
- AGAP1 (ArfGAP with GTPase domain, ankyrin repeat and PH domain 1)
- SEPTIN9 (septin 9)
- GPRC5A (G protein-coupled receptor class C group 5 member A)
- KIRREL3 (kirre like nephrin family adhesion molecule 3)
- TCIM (transcriptional and immune response regulator)
- VCL (vinculin)
- OGA (O-GlcNAcase)
- SMURF1 (SMAD specific E3 ubiquitin protein ligase 1)
- PFKFB3 (6-phosphofructo-2-kinase/fructose-2,6-biphosphatase 3)
- DUSP5 (dual specificity phosphatase 5)
- EGR1 (early growth response 1)
- KIAA1217 (KIAA1217)
- TRIO (trio Rho guanine nucleotide exchange factor)
- SHB (SH2 domain containing adaptor protein B)
- SLC38A2 (solute carrier family 38 member 2)
- MYO1E (myosin IE)
- RIN2 (Ras and Rab interactor 2)
- BTBD10 (BTB domain containing 10)
- NAV2 (neuron navigator 2)
- STC1 (stanniocalcin 1)
- ARHGAP5 (Rho GTPase activating protein 5)
- GRAMD1B (GRAM domain containing 1B)
- ATP2B1 (ATPase plasma membrane Ca2+ transporting 1)
- DSCAM (DS cell adhesion molecule)
- GPCPD1 (glycerophosphocholine phosphodiesterase 1)
- VPS13B (vacuolar protein sorting 13 homolog B)
- GPHN (gephyrin)
- RTN4 (reticulon 4)
- ANXA2 (annexin A2)
- NF1 (neurofibromin 1)
- FAM107B (family with sequence similarity 107 member B)
- RB1CC1 (RB1 inducible coiled-coil 1)
- NPAS2 (neuronal PAS domain protein 2)
- NCEH1 (neutral cholesterol ester hydrolase 1)
- NEDD4 (NEDD4 E3 ubiquitin protein ligase)
- IL1RAP (interleukin 1 receptor accessory protein)
- KDM4C (lysine demethylase 4C)

Decreased expression (100):
GAPDH NDRG1 IGFBP3 RPS6 HSP90B1 FTL USP3 HSPA5 TMSB10 VIM ERO1A PKM PTMA AKR1C2 PARD3 TPT1 UBC ALDH1A1 PFN1 RPS19 KRT81 PTPRJ ACTG1 SPAG9 HSP90AB1
SOD2 GOLGA4 LDHA NAP1L1 HSP90AA1 RPS8 CD55 PABPC1 ALCAM HELZ RAB1A S100A10 P4HB RPS16 RPL37A RPS3 TKT PCBP2 RBPJ SQSTM1 KRT18 HMGA1 RPL26 INTS6 ZSWIM6
MKLN1 RPS24 HNRNPU AADAC AKR1B1 YWHAE POTEF SETD5 MDM2 WAC RPS27A S100A6 HSPD1 HILPDA RAP1B HDGF KCTD9 RPL12 GFPT1 IER3 ARIH1 MORF4L2 KMT2E FOSB HERC4
HNRNPC ENO1 QKI RPL9 DDIT4 BHLHE40 AUTS2 CLINT1 DNAJA1 EPS8 ST6GAL2 PDIA6 PDIA3 NUP58 RPS20 KRT7 RPS12 NRG1 IARS1 UBA6 RPS14 PALLD TMSB4X SLC2A3 GARS1
